Organism: Homo sapiens
Source: Enrichr library LINCS L1000 Chem Pert
Set type: genes differentially expressed after treatment with a drug or compound
Resource: https://clue.io/

Up-regulated or higher (108):
RBCK1, DNAH3, CYP3A43, GFPT2, BBIP1, RETREG2, ARHGAP28, GPD2, IDH3A, CA12, H4C4, AP1S1, DCP1A, PTK2B, HYOU1, CALU, ACSL1, GFRA3, ADH5, ATF4, ATXN10, GINS3, CMPK1, CHM, ASPH,
CHRDL1, CCDC33, FOXC2, CD33, NOS3, P2RY14, KIAA0753, LRPAP1, PIN1P1, CES2, SRCAP, ATF1, ASCL1, CRK, CMKLR1, RPL39L, ALDH7A1, PLS1, LEPR, MSH6, CEBPD, BCL10, BIN3-IT1, DIPK2B, HSD17B11,
NRF1, CDH2, CHMP4A, ADAMTS7, CCL5, NUBP2, ASMTL, ABCA5, FUT9, ARHGAP22, CACYBP, ASAP3, PPIL2, CA4, HLA-DRA, ATP13A1, CBFA2T2, CRY2, CEP85, HNRNPH3, OPLAH, CDC14A, ABCA6, ARHGDIA, EIF1AX,
DUSP22, AHCYL2, NAXD, ACAA2, ALG12, ADAR, CIZ1, HDAC6, ATG12, EHMT1, CDC40, GULP1, P2RY2, CPNE3, FAIM, AKR1C3, NFIB, DSG2, GNB5, TSPAN3, ARHGAP19, APOE, HCN2, CRTC3, ARFRP1,
AP2B1, CCDC40, ATP6V1D, CLTA, CRYGA, NOTCH1, ARTN, KCTD14

Down-regulated or lower (27):
GUCY1B2, CUL9, MLNR, NPEPL1, HTR3A, MMP1, MAPKAPK2, CD8A, PAPPA2, PKLR, RREB1, NRG1, CD84, CNPPD1, ANKRD2, PRX, MPP3, PLSCR2, XPNPEP1, KRT31, RAB31, HBB, RPA1, CENPQ, REEP4,
CLEC16A, CD86

Set: CPC019 PC3 6H-BRD-K74486276-10.0
